# GSE135350 3 V 6 DEXAMETHASONE HUMAN

Organism: Homo sapiens
Source: Enrichr library RummaGEO DrugPerturbations 2025
Set type: genes differentially expressed after treatment with a drug or compound
Resource: https://rummageo.com/

Up-regulated or higher (1609):
CD247, TRAT1, NEK3, COL4A6, HEBP2, ZDHHC15, STK33, PPIL4, NFIB, NOTCH3, CHMP2A, IFT27, SLC24A5, TOM1, BTF3L4, TSPAN7, BOLL, PSME3IP1, TRMT10B, SEMA4D, BTG2, CLPTM1L, RPS10, TMEM86A, GGNBP2,
SLC40A1, TLK1, CCDC88A, RWDD1, SAP18, GCC1, PDCD5, TXNDC15, TFPT, BBS12, PHYKPL, TET2, TARP, KHDC1, POP5, MRPS5, SESTD1, KGD4, OCIAD2, PSMD1, RWDD2B, ANKRD17, BSDC1, RHOH, INSIG2,
TRIM26, CR2, UBXN6, FYB1, PLXDC1, VPS52, SPON2, MLH3, DUSP8, SKIC8, LRRC61, CNOT11, COQ6, HADHA, PLAG1, MAST4, FYRD1, HSPA4L, CIBAR1, SNX4, OBI1, PLCL1, SDCCAG8, THRA, STXBP2,
NDUFA12, CCZ1B, ABLIM2, ADAMTS17, MEST, F8A1, RNF32, GTF3C3, WASHC2C, MEIS2, C4orf33, OSBP, THEMIS, LPAR1, RORA, CXCR4, TADA2B, NDFIP2, ANKRD31, STRA6, CCDC112, UBL5, PAQR7, ZBTB20, STK36,
NINJ2, PSMC2, INPP5D, SNRPN, TMT1A, STAMBP, UBR7, DTX3, TAF8, SLC35A4, PSMF1, RPIA, TCEAL4, SH2D1A, PRL, CTBP1, BBS7, PSMB7, CXCL3, RFXANK, CRIPT, NXF3, CWF19L2, WASHC1, PCGF3,
TSLIG1, S100A10, C1orf53, FIP1L1, TTLL7, RAPGEF4, CENPW, CHST11, LUC7L2, PCCA, EAPP, TLE3, OAZ1, MAGEF1, CFAP36, ATP5IF1, SMIM15, MED28, VEGFA, CYB5B, CD8A, CDC26, EPC1, CASP8, PPM1B,
GSK3B, SNX29, KIF5C, MCPH1, CFAP68, PEX5, CBFA2T3, USP53, CALCOCO1, EIF6, TRPV6, RORC, RAP2C, CLEC16A, SRP54, RBMX2, MCF2L, GMNN, NBPF11, EEF1G, SPMIP7, STK38L, PMPCB, NXPE3, SNRNP200,
PDGFRB, C2orf42, TMSB4X, GOLGA8T, CHST2, FOXC1, TMEM79, SEC61B, SERPINB9, NDUFA2, HYCC2, MFF, GOLGA4, SLC12A6, KIF3A, SLCO1A2, FBLN2, EIF4H, METAP1, FBXO32, BEX3, ANKFN1, TM9SF2, COL4A4, SETBP1,
CLCN3, RAB28, DOP1A, STK17A, ARL2BP, FAM9B, MINPP1, RIMBP2, PPP2R5C, MAPK1, EEF2, MRPL41, PSMC4, SEC16A, MTA3, SEPSECS, CREBRF, DCP1A, SGMS2, LOC102724023, TP53BP1, ZBED3, LETM1, ATP6V1H, PTPRC,
SUPT7L, SLC44A2, COA5, SMIM26, HSH2D, RGPD3, SPATA13, SLC6A20, PRPF38A, RPL30, HSPA4, BCL10, GATAD2B, KIF3C, RNF7, ABCF2, BSCL2, PROX1, ARMCX3, NDUFAF5, POLR3GL, CEP85L, AFF4, SEC23B, DHRS4L2,
PCTP, PTPN7, PRPS1L1, FAM120AOS, ZER1, RNF145, ITPRID2, RAG2, TPM1, ITGAE, ZNF512B, DAAM1, RAD50, ZNF76, GXYLT2, TRANK1, TBCD, VPS13C, SMIM12, LDLRAD4, SEPTIN2, ASXL2, STARD4, CHMP5, RANBP2,
NR2C1, TRIM9, ZDHHC7, NAGK, SRPK2, MRPL9, PTCRA, FBXL3, ECI2, MAN1A2, EXOC7, TTC1, AIF1, UFSP2, AGGF1, ANAPC16, APBB3, PIEZO2, TEF, LPXN, CCNDBP1, EIF5A2, STK4, INTS12, IKZF2,
NAPG, REPS1, DGCR6L, LRCH1, DERL1, LMTK1, KIF7, TMEM100, LAGE3, EEF1A1, NCOA1, TERF2IP, TET1, UCP2, AAGAB, SLC6A19, NR3C1, TUBGCP2, MBD5, MSRB2, HMGN3, ERICH2, KCNMB4, SCN8A, GOLGA8B,
NCOR1, CNN3, TOB1, CACNA1D, RAB43, LHPP, SLC4A4, BEX4, ZBTB43, SNX25, PGPEP1, CDK7, CREG1, ZFYVE1, CIAPIN1, RAMAC, MNS1, SYNRG, CLTB, TSLP, CPVL, GID8, KLC4, IL2RG, COASY,
SH3BGRL, CCAR2, NKAP, ZMAT1, CIB2, GDAP2, ELF4, PIP4K2A, ZRANB1, CHCHD5, LRRC28, PRKAA2, ACAD8, WDR1, AP5M1, GPC1, DCTN5, FBF1, ACSF3, PSMD11, TFDP1, GDAP1, CDK11B, CRY1, RNF103-CHMP3,
RPL4, MAU2, SRSF10, CHMP1A, TMC8, ADA, DDIT4, NDUFS5, UQCC4, CDKN2C, ODF2L, TSGA10, DICER1, MED4, VANGL1, NR2F1, UBA52, PPP2CB, GABARAPL2, RRN3, TRIM4, EIF4G2, YTHDC1, IGSF9B, FOXN3,
AGO1, DDX46, BAIAP2, JAML, HTR5A, CLMN, SLC29A1, C11orf65, CBX7, MOCS1, PCMT1, RHOC, APRT, SYAP1, ROMO1, SLFN5, NCOA7, APOBEC2, TRIM36, SNRNP27, H2AZ2, MTMR1, ERBIN, NDUFA1, CXXC4,
SULT1A1, RBM39, AXL, ARID1A, FBXO9, TMEM232, ZFPM1, NTRK3, NIPAL3, TNIK, TNRC6C, HENMT1, CHRNA3, ARID4A, DNTTIP1, PEX5L, TMCO1, DYNLT3, TFIP11, RIOX2, KBTBD7, NHP2, TRIM52, ZMYM5, REPIN1,
RYK, THOC2, DOCK2, COX8A, DTX1, ATP5F1B, PCBP3, PLCB2, RPL36AL, CADPS2, NCBP3, LAMTOR5, KIAA0930, OAT, P2RX1, TBC1D32, NOB1, MFAP1, NAPEPLD, ARHGAP27, SSBP3, PEX11B, CKLF-CMTM1, ID1, EIF3K,
ATP6V1B2, IFI16, ZNRF1, ZNG1C, APBA2, RBM41, KRT10, BBS2, IFNGR1, TLE5, PMFBP1, GMPR2, ABCC10, MYH9, CCDC34, MORC3, DDX41, RABAC1, ZFAND3, BCL11B, RNASEH2B, PNPLA8, MYO18B, NHLRC1, SRP14,
CTTN, BTG1, CAMK4, BTBD8, ESCO1, RUBCNL, SYNGAP1, UXT, HMGN5, ANKRD18A, SAYSD1, RAB5IF, CCDC102B, RASAL1, CHMP2B, SOX4, LGALS8, TAX1BP1, NADSYN1, DCAF11, TAGLN, CPA4, STK40, SHFL, THSD7A,
OST4, ATG4A, COX6A1, ASRGL1, UBL3, UBE2A, DZIP1, AKNA, AGAP9, NDUFA10, SHMT1, FTL, ITM2B, ANKRD49, SAMD9, PCDHB14, ACP6, F11R, ARHGEF18, MTMR6, CHI3L2, DYNC2I1, SATB1, H4C15, LCMT1,
SLC6A6, LCT, SKIC2, RUNX3, MTRFR, CCNI2, BEST3, CCND3, CEP41, ABCA1, PSD4, NBPF1, HNRNPH1, ARHGEF7, SORT1, GPATCH11, CYFIP1, ARMC7, RFESD, KLF13, GUCY1A1, SOX5, TMEM242, SLC6A4, CMIP,
SON, NF1, QTGAL, CD7, NCKAP1, CLEC1B, GTF2H2C_2, VPS51, ZNF317, VAT1, FER, ULBP1, DCAF8, VCF1, COX7C, AGL, CCNI, CADM1, OSBPL8, NUDC, ATP6V1G2, ECH1, ADGRB2, FSTL4, HEXIM1,
UBXN4, GPR75-ASB3, ANGPT2, SPOCK2, ATAD3C, TRIM39, BLOC1S2, ELOB, ATOSA, PHF20L1, RPS27, DIPK1A, IFI27L2, MSL3B, C2CD4B, COMMD1, PET100, RTCB, MIER1, NRAS, FXYD2, WDR59, ZEB1, IGF2BP2, NBR1,
SNAP29, IDH3A, SEC61G, KIAA0825, SLC25A5, MTFR1L, SELPLG, MTIF2, SLC25A46, SLC35B2, RALGAPB, PLAGL1, PRPF31, NPAS2, RNF103, SRD5A3, ZFP36L2, NCR2, SLC46A3, SARAF, KRCC1, PNKD, ARL17B, BORCS7, CCDC157,
APMAP, DCTN2, SOCS1, ALKBH5, PARVG, PGM2L1, ATP5F1A, SCAF1, PLEKHF1, ABT1, ISY1-RAB43, ESF1, TRRAP, HIKESHI, ZBTB18, UROD, CHCHD7, RGCC, DUSP2, POU4F1, DNAJB2, MGA, GOT2, DGKQ, TMED10,
ESYT2, IRF8, IGBP1, TRAPPC13, IFT52, FZD7, TPMT, KDM4B, TOX, SRGN, TMEM67, FGD3, PBDC1, ARMC5, NUDT6, PMP22, WASF2, ERH, PSMA3, ITM2C, HEXA, ZMYM6, NSA2, DDI2, ANKEF1,
H1-0, TRPS1, RBM23, YOD1, DHX40, BRD8, PPP1R1C, DDB1, SQOR, MGAT4A, EMC4, KMT2C, ABCD3, SWT1, MRPS6, ATP5PD, AKAP13, SLC18B1, PRMT7, NPPC, NCOR2, ADD3, GNPDA1, DCLK3, LACTB,
PCGF5, FECH, ATP5MG, HTATIP2, VPS26B, SEC61A2, CA8, LCMT2, EGLN3, CD2AP, MRFAP1, SIKE1, RMND5B, NLGN4X, RBMS1, NUDT18, LGR4, UBR3, ZNF107, MRS2, SEC11A, CD1C, PCOLCE2, AP1B1, YIPF3,
TRIM14, CAB39L, MLLT3, NELFE, THOC5, PAX9, SREK1, ATG2B, MRPL34, BMF, RAB8B, GNPTG, AGFG1, GSE1, RPS23, OR10R2, RASGRF2, DEGS2, MEIS1, CRB1, AEBP1, GIMAP7, SCLT1, NDUFB2, FAF2,
PPP1CB, SRSF2, TSKS, MRPL53, SLC12A7, NLRP2B, IFRD1, DYRK4, ATP5PF, ASF1A, MYEF2, DCTN3, PRCP, DCAF15, NT5DC1, TMEM230, SCRN3, TMEM50A, LAX1, CDC25B, BLVRA, CROCC, ITPR2, THBS2, ATP5ME,
ATF6, SUPT4H1, MOCS2, NBDY, COPA, RBM27, CALM3, DDX27, HMCES, USP30, SV2A, SPAG16, DST, ETFB, SCAMP2, RPS15, BMAL1, KCNJ15, ERI2, PAXIP1, ELOVL4, MEA1, JUN, GOLGA8N, PPP4R2,
TASP1, RMND5A, JAK1, SLC35A2, TOX4, FGR, PSMB2, TRIP12, UBR2, AIG1, ACTR3, ZNF211, UBE2H, HNRNPA2B1, FLII, CD1B, APH1B, SLU7, GUCY1A2, ALG9, APCDD1, SMIM14, FHL2, EEF1AKMT1, CSNK1A1,
TBC1D20, SDHAF1, ZNF436, LZTFL1, LAMP2, DAZAP2, HECTD3, CDK11A, IKBKG, KIAA2013, ERMARD, FAM193A, TIRAP, GPS2, MXD1, ASCC1, RBM33, TAX1BP3, HYKK, ROCK1, UBL7, ETS1, CD28, TNRC6B, ARHGEF37,
NSF, HMCN1, STARD3NL, ANP32A, NDFIP1, FAM53A, FKBP5, TDRKH, CTR9, MRPL40, HMGA2, RASAL3, NRN1, INPP4A, AKAP5, KCNAB2, ENPP4, YIPF1, CPA5, RTKN2, INTS15, MORN2, DPP8, SKP1, UPRT,
DBNL, ZNF280D, SMPD3, LARP7, TUBG2, PLPP6, ARFGAP1, RACK1, SEPTIN8, TK2, ERG28, BEX2, AGPS, ATP6V0A1, CAPSL, NBPF3, AP5Z1, VPS13D, CWC22, IKZF1, PINK1, MMP1, NEK1, RAP1GDS1, RNF149,
STXBP5, CD3D, RPL19, CCDC28A, CXXC5, TMEM106B, ZAP70, UBE4A, TEX9, PYHIN1, LDB2, CD5, CEP162, GIMAP1, ZBTB4, STK17B, ABHD16A, CYSTM1, MXD4, COL4A5, ZCCHC9, ITK, AP1G1, CPPED1, KIAA0232,
NR1D1, PMEPA1, ORMDL3, MUS81, HIPK1, MSRB3, DUSP5, PAX8, PSMB6, ZNF518A, NOP10, GRSF1, CHUK, RALGPS2, TFDP2, FYCO1, ITGA6, CFAP20DC, PTPN3, TRIP11, AK9, MATCAP2, ESR2, MAP4K4, COG5,
MNX1, UQCC1, UQCRH, MAP10, EIF1AD, ARHGEF17, UMAD1, C6orf62, TATDN1, PHKA2, PSD2, UBE2F, YBX3, NRDE2, KIAA0408, SPMIP4, FBXO25, TANC2, LIN28B, CFAP263, ACOT13, KIF21A, BDH2, SH3TC1, RIOK1,
GOLGA7, HCLS1, S100A6, UNC50, GABARAPL1, NDUFB3, MRPL30, LGALSL, CTNS, TAC4, DDX39B, GNG5, RALGAPA1, ATP6V1F, ZNF101, FNBP1L, EIF1, LANCL2, PXYLP1, GABARAP, GTF2F1, ERI3, SERINC3, TMEM185B, BBOF1,
SUSD4, B3GAT1, YPEL5, SALL2, PSMB4, RGL2, USP11, SERPINB1, TEAD1, STX7, STK16, ARMC12, WNK1, NRARP, PLS1, CD55, RNF114, TOLLIP, SRR, SMAP2, TMED1, HEY1, PIGS, ADAM10, VMA22,
RADX, TRMT6, CDK20, RHOBTB3, TENT2, TCAF1, ANKRD11, MYO1A, RPS12, NEMF, CDK6, ZC3H6, SP2, IDH3B, KDM5A, MPPE1, PPP2CA, NOP14, ZSCAN30, ABHD10, CD300A, OTUD7B, METTL14, TSC22D1, FRG1,
UVSSA, ZNF830, PPP6R2, SLCO1B1, CBR4, GLRB, HEATR6, FOXO4, PFKFB2, CD8B, CETN3, NABP1, CYTIP, ZMYM2, TENM1, CHORDC1, DNPH1, NDUFB8, INSIG1, COPS8, TYMS, HOMER2, AP3D1, EFR3A, CIRSR,
MTCL3, OCIAD1, ZC3H13, BIRC3, CRABP1, CIRBP, ENSA, KLF7, REXO5, TCEAL1, USP44, BOD1L1, RAB3IP, CTNNBIP1, NDUFC2-KCTD14, DPY19L2, GNA15, GCC2, PIN4, MRI1, CCDC144A, AQP3, MBD1, QDPR, SHROOM2,
PRSS21, EYA3, CHCHD2, COX4I2, PTRHD1, BLMH, NUCB2, PDE3B, DHX16, NLGN1, MAD2L1BP, RTL6, CACNB1, SMIM29, C2orf15, STAG3, ZFAND2A, ZNF75D, EPHX2, VAPA, EPHB6, ARG2, CCNL2, SLC25A12, LMBRD2,
EMC7, DYNC1I2, STAT3, KRABD3, CD68, SOBP, UBE2D3, PPP1R7, BANK1, IFT80, WHRN, UQCR11, ATP6V0E1, CAMKK1, ABCD4, NBPF12, EPHB1, ISOC1, UBE2D2, TAF11, MDH1, FTH1, GLYR1, CHPF2, SLC38A9,
MAX, STX18, TM7SF3, MAPRE2, PITX1, PFN2, CEP104, TBL1X, LRRIQ1, SLC6A15, DHRS4, GLB1, UBE2E3, CYP2U1, PFDN5, MAPDA, TMIGD2, POLR2C, SYCP2, CD82, ZNF83, RBKS, YTHDC2, ALYREF, ZNF467,
LPAR2, RGPD1, N4BP2L1, CELF5, ANTXR1, PXMP4, GASK1A, CNOT6, HNRNPD, EML5, CCDC25, ITGB5, HIVEP3, UBR1, TSC22D3, NQO2, SMPD4, SYNC, CCDC91, AFF3, FGFR1OP2, ATXN7L1, TMEM158, DAZAP1, DSCAM,
ASAH2B, CAB39, TRMT10A, ARHGAP15, KLHL28, RPS19BP1, PRELID1, DDX19B, IRS1, TCF12, OGT, SRF, DEDD, ZDHHC4, TCEAL9, LTB, TAGAP, TPCN2, BCAS2, ATG13, ESS2, RSBN1L, ITGB2, SLC30A9, SLX4IP,
GET4, ANKRD12, ATP2A3, ZBED8L, FBXO33, PPP4R3B, LPAR4, ISG20, CD1E, RNF44, ATPAF1, NDUFS6, PAIP2, LCK, PTPRK, PIK3R1, DAB2, WDR26, PCMTD2, TMEM108, AHDC1, MAPK6, MYOT, OSBPL3, CORIN,
BAZ2B, TCF7, VCAN, TOMM6, BAZ2A, EPB41L4B, SLC35E2B, GSTP1, PTGER4, RESF1, CFTR, CDIN1, DPP3, GOLGA8A, AHI1, BEND6, ATG4B, DOCK6, DAD1, MAEA, ITM2A, SNX17, MECOM, EVL, MAP9,
TTC14, SDHC, CDV3, CCDC186, EXD2, VPS39, SNX10, TMOD2, PEPD, UFD1, FGF23, CLK4, VOPP1, ISCU, ACLY, SEM1, LMAN2, CDS2, HOXB3, HOXD13, YKT6, RPN1, LIAT1, SEMA7A, PIAS1,
LSMEM1, AGBL1, DENND1B, CCR9, AGBL5, SLC25A2, STAT5B, VIPR2, OTUD7A, DENND1C, TNIP2, PSMB1, AREL1, RNF181, ZMAT2, PLEKHG1, GALNT6, TSPAN5, JMY, PIP4K2C, FHIT, PPM1L, CARMIL1, MNAT1, EXOC2,
ABHD4, TECPR2, CNTLN, MRFAP1L1, RTF2, MTMR10, HS6ST1, DDX5, TMEM167A, PRKCQ, ATP6V1E1, TRMT1L, MAPRE1, PNMA8C, ATXN1L, ADORA2A, STXBP5L, SYF2, KLHL4, HNRNPH2, KCNQ2, TUBGCP6, DCAF5, SIPA1L1, EML4,
BZW1, SND1, SYT12, FARS2, ATP6V1A, UBC, TOM1L2, CIB1, DDRGK1, GLCCI1, TRIM49D2, PLXNA1, CHMP4B, TEPSIN, OR10Z1, GRAP2, FOCAD, SCRN1, PLB1, TRAF3IP3, SLCO3A1, PGPEP1L, PHKA1, RFX8, CXADR,
ULK3, MXI1, PTPN22, RPL36A-HNRNPH2, PPP4C, TAF7, PIGP, CORO1C, RTL8A, AKR1C1, HDAC7, LEF1, RAB6A, PPIG, DNAJC1, LRPAP1, RALY, GRIP2, MIDN, HGSNAT, DDX60L, DPF3, GKAP1, SALL3, GNB1,
HSD17B8, FAF1, UBLCP1, SNRNP48, MINDY2, CORO1A, PURB, ILDR2, SLC30A5, NDUFA6, KBTBD3, LRRC47, BLCAP, ZKSCAN5, TMEM161B, NOTCH1, ELOVL5, STAG2, HDAC4, DUSP10, ACTR8, PLEKHG4, LAMTOR3, TUSC2, ZSCAN29,
LMBR1, IGF2R, GOLGB1, SDR39U1, LRRC63, UBE2E2, GREB1L, GATA3, RCAN1, SH3GL3, NGRN, LYST, MAP3K2, RASA4B, SLTM, ACOT8, NECTIN3, MTHFSD, RAC2, HOXB4, NPHP4, ATP5PB, PPT2, SHISA9, PGRMC1,
NFKBIA, C1orf21, PCYT1A, SOCS4, CPEB4, RASA4, SLC49A3, GPATCH8, CFAP20, FCER1G, ERCC4, PTP4A2, GLIPR2, BMP4, MPHOSPH8, PSMD5, COX6B1, TRIM33, TMED5, ARLN, SEMA3C, RIMKLA, MFSD11, IGF1R, SYNE2,
EVI5, SERTAD2, SUMO1, AMZ2, CCNH, SBF1, PSMD4, CD1D, NMT1, MORC1, ERCC5, PPA2, PALLD, TEX14, LIMS2, ZNG1B, DMAP1, DND1, SPSB1, RBM42, DDX3X, NDUFA13, DDHD1, FAM227B, NPEPL1,
ARPP21, SF3B6, FSTL1, EFCAB14, DNAJC8, CWC27, ERCC2, DYNLL2, MTF2, COL5A3, GBA1, SURF1, HDAC1, NOP16, C9orf78, CLDN1, TAMALIN, RASSF7, RHBDD1, KCNN4, RPL31, PRDM11, HNRNPH3, CES3, MTERF4,
PRR5, PTMS, NKAPD1, SLIT3, RNMT, HELZ, IRAK4, ARID4B, QPRT, NFIA, SDAD1, CLIP4, NAXD, MFSD1, KDM7A, CNTD1, SFTPA2, SLC24A1, MKRN3, HIGD2A, LDHD, FGGY, CCDC71L, CD3E, FYN,
EOMES, VPS9D1, SUPT6H, ANXA5, AXIN2, TRPC1, KMT2E, HACD4, GCH1, PDLIM5, SLC41A3, NAT14, ALS2, GID4, ZNF423, SFXN1, MTURN, COX4I1, PHIP, PLPP3, CYB5R4, FBXO44, NXT2, SPRED2, TMEM59,
SAMM50, IPCEF1, TRO, ADD1, IGSF1, PGGT1B, BCHE, CNOT6L, GTF2H5

Down-regulated or lower (1284):
IMPACT, PAQR6, DENND6B, ESCO2, ASPH, GSTM4, NDUFAF6, KIAA0040, LYPLA1, VPREB1, CDH2, SYNPO2, FGFR1, MAP2K6, FXR1, AMOTL1, SYT1, RPL34, SAPCD2, PNN, ZNF528, OGFR, ZFR, AARS1, APAF1,
NPY, EIF4G3, COMMD3-BMI1, HJURP, GPR180, ZFP36L1, TBC1D16, TOMM20, DDX56, CCDC69, OBSL1, SLCO5A1, MT2A, CPA6, E2F8, MYL6B, CACNB4, GPRIN1, MT1X, C14orf132, PRMT1, COX19, ARHGAP42, METRNL, MAPK13,
FPGS, FOXO1, ZFP28, CTNNA1, PTPRF, GAB2, HECW1, PRKDC, PRRC2B, OSBPL1A, RPL21, ARL11, RPL23, PCBP2, TRIO, DHFR, ANKRD33B, IER5, MEGF11, EIF1AX, RPS8, ZNF785, HSPB1, TCERG1, SH3PXD2A,
SMCHD1, SMAD6, PTPRB, AFF2, ZNF559-ZNF177, ZNF418, LAMC1, SNX22, AKAP9, HYOU1, SURF6, ZRANB2, PDGFRL, NECAB1, ADD2, H1-2, PTTG1, ANKRD36, FOXA2, C12orf75, RPS6, RPS28, PXK, NIN, SLC19A3,
CHEK1, VAV3, NREP, AKR1B1, NKTR, AGO2, UBA7, ROBO1, JPH1, BTBD7, SACS, IKZF4, ABCF1, TRPC4, PARP1, ARHGAP11A, LGR6, COMTD1, TCERG1L, RPS19, TCL1A, LY9, SORL1, RDX, DCHS2,
ARK2C, ERAP1, DKC1, SLC25A24, NEUROD1, GTF2I, IARS1, RASEF, VRK2, MTR, RPL32, TNPO2, H1-3, ZNF43, PRDM8, MBNL1, GPD2, RPS27A, PROSER2, KHSRP, ALKBH3, PYCR1, CPXM1, SOX12, DIPK1B,
KIF1C, GDF11, HSPD1, CRMP1, C8orf33, RCN1, SWAP70, LMO4, GNG7, NDUFAF3, RPL8, EBF1, LTBP1, PEBP1, TRIM56, FLT1, FAM107B, TEX30, ITGAD, TRAF5, PFDN4, NDUFB9, PIGL, FASN, CEP128,
SLC25A21, PTGES3, NT5E, SLC43A1, ZNF771, BIRC5, ID3, SLC44A1, FANCL, PITPNC1, PSD3, PALD1, CD74, SLC25A4, MRTO4, RASSF10, NLGN4Y, PRAG1, CTBP2, RFX3, STAU2, KDM5B, HSP90AB1, RTKN, BUB3,
LIMS1, RPS24, MAP3K1, B2M, H2AC11, VWC2, KIF13A, DIAPH2, FBRSL1, FAM81A, ENTPD1, GCNT1, PLXNA3, CYB561A3, FAM20C, NPDC1, SHROOM3, TIMP2, SLIT2, ABHD12B, PKN2, ZNF695, BAMBI, ENG, BNC2,
TIMM44, SLC35E3, E2F1, IGLL5, GLT1D1, NXN, ZNF70, RGS12, ARL6IP1, PBX1, HMX2, RETREG1, KMT5A, LIN28A, HBEGF, FARP1, RRBP1, MTDH, FCMR, ITPRIPL1, YEATS4, FAM217B, BRI3BP, CDHR2, SPNS1,
PAG1, NMI, THEM6, TUBB, ARHGEF12, SYK, RPL23A, CMTM6, SYNE3, TOP1MT, TBCA, AURKB, PKP4, RPS15A, UQCRB, BIN1, NIBAN3, NRIP1, RPLP2, SCD, ARHGEF11, CD19, CNIH4, SRSF8, EPB41L2,
TMEM97, PPHLN1, SPAG6, MFHAS1, DRAXIN, RGMB, RFC3, MRC2, GLIS3, DNTT, PRDX1, BHMT2, MRPL15, PMEPA1, LAMP5, TFAM, TLN2, EHBP1L1, PSME1, PLXNA2, ZNF516, PLS3, KCTD3, GJA1, VSIG10,
ZNF135, PDE6B, CTNND1, PDZRN4, RPL6, KCNQ5, H4C15, OSBPL10, KBTBD11, MCM4, CPNE8, POLR2L, PDE1C, RPL17-C18orf32, IRF2BP2, NUDCD1, TUBB4B, FXYD5, ETS2, NEK6, FZD9, ENAH, SORBS1, SFSWAP, THOC7,
SOCS2, DYRK3, ADCY9, CARD16, MSH6, MTHFD1L, GPM6B, CD63, CARHSP1, QTRT2, TESMIN, VEGFB, GBP1, BUB1, ATAD5, MPHOSPH6, NAV1, ST6GALNAC4, ZNF730, MYADM, ERG, ETFA, FERMT1, SLC16A1, PNPT1,
PBK, NFATC2, RPS29, PRKD3, LYL1, FKBP11, PRKCE, ZNF439, FAM111A, TTC9, MAPKAPK2, C18orf54, BCL11A, ATXN2, ASPM, ASAP1, FYCO1, HSP90B1, DNAAF9, RPL27A, AHCTF1, EIF5AL1, KMO, RPS7, EIF1AY,
NME1, SLC17A9, ATP2B1, STRBP, TEC, PIGU, UNC5B, VCL, SHTN1, SCN7A, PPARGC1B, TLNRD1, RAP1GAP2, LARGE1, LRRC3B, SSR3, TAFA1, TGIF1, PARP12, SRGAP2B, MTAP, IQSEC2, PAX5, CSPP1, MAPK12,
POGK, POLR2J3, TBL1XR1, PDS5B, CACNA2D4, PTPRG, PPP1R14B, TMEM64, ITGA8, ZNF891, CMTM7, TRPM2, DISC1, ZNF608, HMHB1, FBXO5, TUBA1C, HILPDA, RPL38, VSTM4, NELL1, SMAD5, TRIP6, UBE2S, RFLNB,
CCNI, GTF2IRD1, PARP14, VWA1, HLA-DRA, CDCA4, LRRK1, ARRB1, MZB1, EMB, IFT57, SORBS2, FLII, PCK2, PDE7A, INSYN2A, ZNF486, HSPA5, HLA-DRB3, IARS2, LRRC37A3, TMIE, F2R, RPL39L, RPS4X,
NCKAP5, CALU, ZNF140, ZBED1, ANKS1B, RPL14, ZDHHC2, ENY2, CEP350, TCF7L2, RUMY1, DOCK10, GTPBP4, GEN1, ZNF385D, PRRT2, KPNB1, ZEB2, PHF19, FOSL1, ARRDC2, HNRNPU, LSMEM2, GABRB2, VAT1L,
AP1S2, NLRC5, RPLP1, ANXA2, ZNF704, CIITA, LY6E, SHANK1, FBXW7, TLCD5, RAI1, B4GALT2, PCM1, LONRF1, TMPRSS4, CADM2, STC2, CENPK, CAMSAP2, RGS16, FAM78A, CDC42BPB, ADGRD1, PDSS1, SNRPD2,
ECPAS, TYRO3, SLC35F2, EXOSC2, CPNE7, RPL29, POLA1, RBIS, YBX1, INF2, LHX4, DBF4, IGFBP4, DOCK1, DIAPH1, CD58, LDLRAD3, UBASH3B, CLEC2D, NALF1, METTL1, CEMIP2, ATF5, PABPC1, MRPS16,
PYCARD, RPS20, PODXL, ADAMTS10, MPP7, AREG, PTPN2, STIM2, TPD52, STK39, UBE2J1, BNIP3, MYRIP, STOM, NT5DC2, TOP2B, RPS18, GPR65, HNRNPDL, RPS4Y1, TIMM8A, CD38, SLC2A4RG, ZC3H12C, MEF2C,
CD200, SLC39A10, CHRFAM7A, OR51D1, TUNAR, ETV5, UCHL1, DDX3Y, DSTN, VSIG2, NAALADL2, GPX1, EEF1D, EIF4G1, MORC4, PDIA6, COL4A2, ZNF629, ZNF331, EDEM1, UGT8, SYT15, NID2, BLNK, FMNL2,
NASP, TJP2, DUT, BATF3, PIK3AP1, IQSEC1, NFIX, CENPS-CORT, GPATCH4, CTSB, RADIL, BLK, NRP2, RIBC2, TPRN, NACA, LGALS1, CAMKK2, HELLS, DNAJC15, PLA2G4B, USP13, USP34, ZFP42, RNF130,
ZNF555, ATP2B4, SS18L2, MYO10, ROCK2, DRC11, PARP9, TMX4, RTN4, ZCCHC7, VLDLR, SNRPG, IFT81, BRCA2, FANCB, PRR5L, ELOVL6, IFITM3, KDM5D, MDM2, GSDME, L3MBTL4, TNPO1, CMSS1, PRR29,
PPP2R3B, TMCO4, STARD9, POLL, PA2G4, SLC60A1, LRRC38, OPALIN, ACTN1, GJD3, GPR176, UBE2T, NUF2, FJX1, CAMK2D, DTX4, CEP152, SVIP, VDAC1, MSH2, GINS3, COL27A1, FXN, TMEM258, ABCB5,
SNRPE, COX16, PPFIBP1, ALKAL2, RPL9, PHACTR3, TMEM220, PRR11, HSPE1, UCHL5, MSX1, NOL4, CTPS1, TSPAN14, HOOK3, PPP2R2A, DNAAF3, IGLL1, SLC4A7, CDK5RAP2, C15orf61, IRX2, TRAK1, HSPH1, CACHD1,
GLRX5, KALRN, ERGIC1, TMEM183A, AKAP7, LDLRAD2, IMPDH1, SEC14L3, PPP1R14C, MAP1B, PTK2, ZFP82, ACTN4, UNC119, NUCKS1, CTSC, PTMA, LTBP3, SLC7A10, CDC42EP3, EIF3A, MRE11, MTUS1, XBP1, HMGB2,
CD79B, CALM1, RAN, ANKS6, FGF9, LRP8, PFKM, OAF, TBC1D24, PRTG, SMARCC1, ICOSLG, TRIQK, PM20D1, SOX7, MARCKS, RBFOX2, ITGA5, GLI3, SH3RF3, SLC7A8, TOP2A, AMMECR1, SNX2, PLCB4,
RABGAP1L, PCDH9, ADGRA3, BCL7A, MCM10, SMAD9, SERBP1, RAB33B, ACTG1, MAP3K5, AGRN, CDK14, LRRFIP1, IRAG2, SGO2, FBXO11, WWP1, ANTXR2, RAPGEF5, CREB5, TNFRSF14, SIRAL2, RAP2A, TARBP1, DVL3,
FBLN1, ECI1, QSER1, S1PR4, ZSCAN18, INSR, SEMA6D, NRM, CCN2, PHLDB2, CECR2, DMD, SESN3, JDP2, CAMK1D, ADAMTS18, SLC25A6, ZNF462, CYP2C19, MUSK, UQCC3, RPL15, EPRS1, NADK2, MTCL1,
RPS3A, FUS, CHML, RABL6, IQGAP2, SLC8A1, CIP2A, SF3B3, TPX2, TMSB10, BAHCC1, SLC25A37, NETO2, TBC1D4, HEY2, MYO18A, SYCP2, SOX1, MMACHC, ARHGEF10, ATP5MC1, STEAP3, FAM162A, RPS27L, MRPS25,
DTL, DTX3L, ATF7IP2, LRRC75A, PDK2, TTF2, DENND3, XRCC2, IRF4, TIGD5, ACACA, MS4A1, CKAP4, CCDC50, FABP5, RAI14, HLA-DPA1, ABCE1, CD24, INPP4B, RPS3, COTL1, WT1, FARSB, HPS4,
SYCP2L, FAM171A1, PGCKA1, JCHAIN, CD22, MDK, GPRIN3, ZNF84, BACH2, GGA2, CTPS2, ZNF395, TBXAS1, E2F7, GALNT2, CELF2, KCNK12, RPL35A, ZNF276, PKIA, KTN1, SCCPDH, KCNJ12, UGT3A2, ZNF532,
SDK1, RNASEL, GLDC, ATG10, VPREB3, ANKLE2, RDH13, ZNF677, LGI2, CMTM8, PPIA, HDAC9, TMEM63A, SMAD3, AUTS2, WNT3, INMT, CAMSAP1, RIC3, CUX1, FADS2, SCARB1, MLEC, E2F3, IGSF3,
ADARB2, SMARCA5, IPO9, RORB, SNTB1, IQGAP1, RPSA2, PRXL2A, PTPN18, DIAPH3, DCAF13, WNT16, LGALS3BP, TMEM54, FAM3C, EXTL3, COX7B, CLSTN1, SYNJ2, HDGFL3, MDFIC, HMGN2, FOXP1, KAZN, HMGB1,
ARHGAP21, PDLIM1, SRGAP2, RPS21, RSL1D1, NUSAP1, TRAF3IP2, PYDC1, NPM1, TUB, CDCA2, SORBS3, PYCR3, TRIM44, LRRC8C, MAD2L1, DOCK7, LY75-CD302, SMIM44, ARFGEF1, SRRD, KCNJ16, BCAT1, AK4, HNRNPC,
CACYBP, HLA-DRB1, GZMA, QKI, WAPL, CDPF1, PUM3, HLA-B, FAM135A, DOK3, TNFRSF10A, FAM241A, ZFY, CD83, RPS26, AKAP12, RHOBTB1, CSE1L, POLK, SHOC2, FZD2, CASP4, RRP15, TSPO, POLR3G,
XYLT1, EPHB4, GSTO1, PBRM1, ATP10D, MARCHF3, NOL11, CENPF, SH3PXD2B, CLCC1, TENM4, CD81, PIP5K1B, ZNF738, EIF2AK2, HERC5, CDK1, EML1, SEMA3A, DNAI7, ORAI2, SEPTIN11, NRGN, KIF20B, MAD2L2,
TRIM5, SLC25A53, HACD2, MT1G, TIPE1, PLIN4, PCLAF, TASL, NAA15, SNX5, CYP8B1, MID1IP1, TMCC3, ST8SIA5, MAP3K20, UNC5D, MTNR1B, HLA-E, ATP6V1C2, ZNF577, SH3BP4, ALDH1A1, LYN, ARHGAP25, TSTD1,
CLEC14A, COCH, RANBP1, RBMX, PPP1R18, SPRED1, DGKH, CNKSR3, LDB2, CALR, CTF1, PLCB1, PLXNB2, SUMO2, CENPE, RARB, EEA1, TNFAIP8, ZNF257, CSTF3, ZNF649, MSRA, ABCG2, RPL18A, SLC25A32,
PAQR4, DNAJC5, DHDDS, GPX7, CIMIP2A, RND3, LRP3, CHD3, BCAS4, NDRG4, ZNF600, HDAC2, TFCP2, FUBP1, CYRIA, DGKD, STEAP1B, FAM111B, KLF9, TAF1D, NAP1L1, LDLRAP1, TMSB15B, PIGM, OTUD4,
RABEPK, FOXL2, FAM43A, CPNE2, KBTBD6, GNL3, DNPEP, GPCPD1, CHST15, ZMIZ1, ZFHX3, TRHDE, PRG2, SLAMF1, LPGAT1, IMPDH2, SULF1, KANK1, RASAL2, AK5, BMP6, YES1, ARL4C, ARL10, HLA-A,
CDC25A, POLH, QSOX1, ALCAM, SLC1A3, RPL7, PHPT1, SIRPB1, NOG, RPL37A, CLEC11A, NME2, ARHGAP29, SPIB, PLD6, CD151, AK1, RIPK2, SCG2, SPATS2L, SOX11, ZNF829, RPL22L1, PSMB9, CD9,
CDK4, PLEKHG3, MGST3, DRC8, SLC15A4, MTFR2, ELOVL2, HDAC5, C21orf58, SLC27A2, TP53INP1, PSAT1, AASS, BTBD3, MTHFD2, KIF16B, ARID5B, UTY, ALDH9A1, BCL2, NCOA2, KYAT1, FLT3, ZNF470, NCF4,
RBM6, CLCN4, MPG, PXDN, NCS1, TLE4, DNAH2, YIPF2, AP3M2, CBX2, TTPA, RPL41, USP46, APBB2, SEL1L3, CSNK1E, CALD1, GALNT14, TSPAN13, ANP32B, SNRPB2, ARTN, DDN, VIM, ARAP2,
SLC7A2, SMAD1, COL4A1, NOP56, RPL7A, CLMB, ZNF827, SPRY4, ST8SIA4, SOCS6, LARS1, TNFRSF13C, LAPTM4B, CDK2AP1, AFDN, CLVS1, RAB34, F2RL3, TPM4, MDM4, ZNF718, KCTD15, FAM221B, RPS14, IPO7,
CD79A, NME4, SPTBN2, ABCB4, MDGA2, RPL22, SLC2A8, GGH, VASH2, LDHA, PHGDH, CHCHD10, CHD7, GALNT1, SMARCA2, CD96, SH2D4B, DUSP4, CISD1, CCDC149, ZNF626, EPHA3, LAPTM5, CYP51A1, CHURC1-FNTB,
TERT, CHST12, RPL26, IFITM2, ITGB3BP, TXNIP, PRRC2C, ARMC1, NPIPB5, UNC93B1, JUP, CORO6, NFKB1, MPPED2, MRPL1, FOSL2, ZCCHC14, HRH2, RCSD1, MEX3A, IL12RB2, PIMREG, HDGF, GPT2, EBF3,
FLOT1, KCNK9, ZNF841, PTP4A3, UXT, B3GNT2, ZNF470-DT, ARHGAP10, RUNX1, STAB1, ZNF618, XPO1, SLC15A3, MYLK, AMOT, PDCD10, SMC4, USP9Y, TBC1D8B, CEP78, RPL12, TNS1, PTGFRN, DNLZ, SET,
ENDOD1, PDIA3, EIF3E, PRDX4, JCAD, SYNPO, CEP170, C4orf36, GALNT8, RORA, AGAP1, NHSL1, TOMM5, HEATR1, ZNF22, TRIM13, KIF15, PGGHG, PHF11, GMPS, EYA4, H3-3B, ASAP2, HSP90AA1, GARIN6,
ONECUT1, NRG3, TNFAIP3, NEURL1B, TERF1, HACD1, MACROD2, DUSP6, RSL24D1

Study: GSE135350
